Gene set: ADPGK
Species: Homo sapiens
Database: Harmonizome dataset LINCS L1000 CMAP CRISPR Knockout Consensus Signatures
Description: ADP-dependent glucokinase. ADPGK (EC 2.7.1.147) catalyzes the ADP-dependent phosphorylation of glucose to glucose-6-phosphate and may play a role in glycolysis, possibly during ischemic conditions (Ronimus and Morgan, 2004 [PubMed 14975750]).[supplied by OMIM, Mar 2008] (NCBI Entrez Gene Database, 83440)
Link: https://ncbi.nlm.nih.gov/gene/83440
Set type: gene perturbation
Association: gene-gene associations by differential expression of gene A following perturbation of gene B
Measurement: gene expression by L1000 assay

Increased expression (249):
MAGEA3, TCTA, CA2, TNNT1, CLEC11A, SLC25A13, ITM2C, MAGEA12, PUF60, CD58, H2BC5, ADD3, AOC1, CDC20, FRZB, ISYNA1, IGLL1, MDK, AKR1C3, MNAT1, CLDN10, H2AC6, H1-2, CPT1A, ANPEP,
LAMP5, PLIN2, THBS2, HSD11B2, BGN, MAGEB2, CDCA4, HTATIP2, SIGIRR, CLDN3, RNF167, RTN2, EPCAM, DLK1, SDC1, LY75, MT2A, NPTX2, NVL, ABHD11, LPAR1, CLIC5, MT1F, FKBP1B, ACD,
TMT1A, MYBL1, CRABP1, SLPI, CLC, CLIP2, TDP2, TECR, SGCE, CAPN3, IFITM1, GALC, FMO1, AHCY, BBOX1, POSTN, NR2F6, RNH1, GPRC5B, NQO1, RETREG1, MYH10, LRRC17, SLC39A4, MRPL57,
NINJ2, DDAH2, MMP11, H2BC12, FGFR2, PDGFRA, HTRA1, FGFR3, MCUR1, PNMA8A, POLR1D, MT1G, LGALS1, TMEM176B, DPYSL2, HSPH1, LGALS3BP, S100P, CTSV, ASRGL1, BCAS1, DEFA4, RYBP, GPI, P2RX5,
NUAK1, HMGA1, PCOLCE, TST, COX7B, C21orf91, RRBP1, TKTL1, CES1, TADA2A, PDE4A, GLDC, PADI2, ELF3, TALDO1, NELL2, STYXL1, GCH1, TEX10, EVI2A, IGFBP2, APLP1, CDKN1C, ELOVL1, ASS1,
COL6A1, QPRT, ARPC4, TPD52, SLC26A3, SCNN1A, CD79A, CUTA, MT1E, AGPAT1, ZNF195, MAGEA1, TM9SF3, EEF1A2, SCRIB, SLC67A1, RGS4, HSPA2, TIMP1, ACOT7, PIN4, SURF1, THY1, ADCY1, COPS6,
PGLS, OGDHL, POLE2, HEPH, LGALS3, POU2AF1, FADS1, CASP10, SLC25A6, SCGB2A1, CHKB, SLC16A6, HSPA6, CEL, ARMCX2, RAB40B, NID1, SNHG32, MT1H, CXCL14, NID2, CYFIP2, AP2A2, ARMCX6, MRPL23,
INSR, HOXD1, RHOG, HSD17B10, SYNE3, DDR2, AMPD3, ACOT13, CYCS, RFTN1, MYBL2, DHRS7, WBP1L, MT1HL1, EIF3F, TMEM176A, COL6A2, PLBD1, EFHD1, DNMT3B, PTGDS, TAF10, HSD17B11, GUSB, NT5DC2,
MZB1, MT1X, BAHCC1, RPS4Y1, GULP1, HOXB2, DNM1L, CCP110, MAL, SHTN1, MAGED2, SCGB1D2, NEFH, CDH1, ITGA4, CYBA, ABCC4, TRIP6, CCNF, HAL, FTH1, TOR3A, BFAR, JCHAIN, MSMB,
MRPS16, RGS10, NEFM, ANK3, TESK1, MGLL, FZD5, RARRES2, GBA1LP, IGF2BP3, XPNPEP1, IL2RG, TERF1, RASSF7, AKAP8L, FXYD2, APOBEC3G, MUC5B, TPP1, CLMN, FXR1, PRRG1, CD22, LMO2

Decreased expression (250):
TM4SF1, S100A2, CLPX, GBP2, HOPX, MGP, RNPS1, REG3A, ADGRG6, S100A10, NOTCH2, CCND2, IFI44L, PLA2G2A, LY6D, RGCC, KRT6A, USP6NL, SPRR1B, NOTCH2NLA, CD59, C1QA, FHL1, PHACTR2, NDFIP1,
DEPP1, KRT13, COPS7A, CD14, ASPH, KRT7, APLP2, MX1, LAMC2, CNN3, FGFBP1, IL1RN, CSRP3, TNFSF10, IFI44, MYO6, SERPINA3, CLIP1, CYB5A, TGM2, GPR87, KRT5, APOD, IFI27, P2RY14,
C1QB, ABLIM1, SOX11, MOCOS, GBP1, LIPG, AMIGO2, SETBP1, VSIG4, MAP7, MEX3C, CDC50A, C1orf116, INPP4B, HSPA1A, IFNGR1, TRIO, GNG12, DMD, TSPYL5, TBX3, SLC22A3, GRN, SIK1, MEOX2,
LONP2, CD163, ADAM28, SCRG1, TSPYL1, EDEM3, DYNC1LI2, ID4, DSP, AREG, CXCL5, CTSB, TMPRSS11E, TRIM22, PERP, DPYSL3, SERPINB5, CLDN1, IRF8, SLC39A6, DYNLT1, NTRK2, ZBTB20, KRT15, YTHDC2,
GPX2, SPRR3, ME3, LYZ, PLS3, NELL1, ALDH1A1, REG1A, GPATCH8, CELF2, KCTD5, OAS2, NUPR1, PKN2, MS4A6A, HS3ST1, KRT14, SERPINB1, ABAT, IL32, BCHE, TCN1, PLN, MARCO, IL6ST,
SCEL, LGR5, LCP1, TGFBI, ZBTB18, FOSB, TMEM100, TRPS1, RNF128, TNC, NOVA1, BTF3P11, OSMR, ACLY, COBLL1, SERPINB4, TPD52L1, DSG3, ATP2B4, PDE4B, PTPRE, PAGE4, PDE10A, SPEN, DUOX2,
CST6, EREG, PAN2, GATA6, RBMS1, SORBS1, ITGAV, IRF9, PGC, RBPMS, RERE, TXNDC9, PSME4, GCLC, FOSL2, KRT17, JMJD1C, GLUL, BZW2, SLC5A6, CXCL11, IFI16, GSTA4, MMP7, PTK2,
GTF2H5, MYO5C, PCCB, LAMA3, ABCA1, UBE2L6, FAM30A, CCL18, TMEM47, RHOBTB3, CD1E, NIP7, GSAP, CXCL10, PAM, IFIH1, NAV2, ACYP2, TGFBR3, AGPAT5, AIM2, ZNHIT6, UPK1B, CHRDL1, C1RL,
RPL10, PARP2, F3, GLS, TOX3, AP1S2, PFKP, GOLPH3L, TRIM29, ITGB6, PLSCR1, CSTA, YBX3, FABP4, TMED5, WDR37, MPZL2, CXCL2, CAV2, NKX2-1, EMP1, TP63, RAB11A, SKIC3, NETO2,
SMAD5, ZMYND11, PRSS23, RGS13, GPX3, CYP39A1, LGALS13, CRYBG1, FRY, KANK1, ADGRL2, IL13RA2, APOC1, SERPINB2, AKR1B10, PLEK2, ODAM, AGR2, SPRR2B, THBS4, ITGB2, CREB3L2, TMEM43, MS4A4A, ISG15
